Organism: Mus musculus
Source: Enrichr library RNAseq Automatic GEO Signatures Mouse
Set type: genes differentially expressed between conditions of a GEO RNA-seq study

Up-regulated or higher (250):
Usp35 Zfp950 Nxf1 Cyp4v3 Enpp7 Sqle Zg16 Slc16a3 Pum1 Copz1 Ccnl2 Cdk11b Ugt2a3 Mme Tmc6 Cda Cd74 Slc23a1 Pfn1 mt-Nd1 Pisd Fabp1 Prap1 Mob3c Aldh4a1
Actg2 H2-T7 Tlcd2 Cgref1 Tff3 H2-Aa Prxl2a Krt12 Tagln Slc5a9 Luc7l2 Acot12 2010003K11Rik Ckb Ano6 Sco2 9130230L23Rik Sfi1 Tmed4 Mprip Srsf2 Treh Chga Lct Mttp
Acta2 Gm29216 Mafg Dgat1 Ttll2 Des Nr1i3 Paxbp1 Nktr Gstk1 mt-Co2 Myh11 Acsl5 Crip1 Npc1l1 Tpm1 Apoc2 H2-Q4 Gstm3 Naip6 Dnase1 Sema7a Ppip5k1 Slc3a2 Wsb1
Synpo Fam193b Cyp2d26 Rnf186 mt-Co1 Leng8 Gpr17 Podn mt-Nd4l Uba7 Clec2e Ogt Ano7 Yif1a Slc12a7 Mcm10 Fnbp4 Pcyt2 Mst1r Tmem161b Map3k6 Chd3 Mon1a P4hb Morf4l2
Slc43a2 Retsat Fbln1 H2-DMb1 Dhrs1 Sec16b Flna Muc2 Nlrp9b Tymp Asah2 Igkc Adamtsl5 Cyb5r3 Dmpk Rec8 Ms4a10 Ehbp1l1 Creb3l3 Apoc2l Sec14l2 Btnl2 Tuba1c Slc5a11 H2-T27
Slc2a7 Gimd1 Apoa4 Apol9a Ftl1 Slc2a2 Tm4sf4 Jchain Soat2 Stab1 Sgpl1 Ace Slc7a15 Adh6a Creb3l2 Slc27a4 Tmem184a Ccdc116 Tpm2 Spink1 Entpd8 Dnm1 Mical1 Dgkq Zfpm1
Apoc3 Myl9 Igsf23 Cldn15 Chka Pnn Smpd3 Socs3 Rsrp1 Syvn1 Rgs5 Dlst Srsf5 Mylk Calu mt-Nd2 mt-Nd6 Gip Enpp3 Arl14 Mlxipl Odc1 Ckmt1 H2-T13 Tmem253
Recql5 Agr2 Plb1 Efr3b Eps8l2 Abcd1 Slc23a4 Csrp1 Igha Unc93a Agrn mt-Nd5 Clk1 Slc5a4b Slc28a1 Pabpn1 Sprr2a3 Mapk8ip3 Tmem82 Safb2 Gm20605 Anxa4 Leap2 Spink4 Aldh8a1
Cd36 Nfat5 Dot1l Baiap2l2 Plpp1 Ada Plec Chgb Fcgbp Actg1 Snrnp70 H2-Q1 Sec31a Surf4 mt-Nd4 Epb41l3 Cerk H2-Ab1 Zc3h7a Ptpn22 Tmem86b Maob Aqp1 Sec24d Mroh7
Apol10a H2-Eb1 Sf3b1 Chkb Exoc3l4 Cyp2b10 AC149090.1 mt-Co3 Rbp2 Mtrnr2l7 Mocs2 Myo9b Dstn Naip5 mt-Cytb Slc7a8 Abhd17a Ano9 Hnrnph1 Actb Aprt Slc35h1 Vdac2 Samd8 Slc36a1

Down-regulated or lower (250):
Pck1, Akr1b7, Itpripl2, Aldh1l1, Pank3, Prss23, Tmem59, Chmp4c, Ubald2, Golm1, Isx, Ighm, Dgkd, Rpl18a, Vwa1, Lamb3, Adgrg7, Nampt, Rpl19, Klf6, Herpud1, Mal2, Cyp4f40, Cnbd2, Trib1,
Suox, Serpinb1a, Rps15, Ttyh3, Slc25a24, Krt19, Luzp1, Tfcp2l1, Gm10275, Gpx2, Rpl23, Gal3st2, Slc25a48, Hpgd, Ly6m, Slc52a3, Hmgcs1, Slc26a2, Btg1, Gm10288, Slc17a4, Adk, Mgat4c, Tsc22d3, Npm1,
Eef1b2, Ptprr, Rps4x, Rps17, Mpst, Sqor, Marcksl1, Slc5a8, Trpm6, Cables1, Plac8, Gm1123, Slc6a20a, Rnf152, Epb41l1, Mkrn1, Sort1, Calm3, C2, Rpl7, Rpl31, Blmh, Mfge8, Mxd1, Plscr1,
Rps2, Ahcyl2, Ctsc, Clec2h, Slc1a1, Rac1, Asah1, Septin5, Osr2, Erbin, Naaladl1, Hsp90ab1, Prss32, Rpl4, Tmem117, Myl12a, Chmp2b, Lpcat4, Btnl5-ps, Ctdsp2, Clu, Stard4, Lratd1, Slc25a5, Sh3bgrl2,
Gsdme, Lgmn, Upp1, Slc30a1, Nucb1, Slc13a1, Calm1, Rpl11, B4galnt2, Cyp3a25, Aldh1b1, Cdkn1a, Fos, Rpl6, Sowaha, Phgr1, Rpl13a, Neu1, Me3, Gm7536, AA986860, Sgms2, Sptlc2, Rack1, Nr1h4,
Tspan8, Scin, Malrd1, Rpl3, Cubn, Angptl4, Glrx, Add3, Cldn3, Ndrg1, Slc51a, Rps15a, Slc30a4, Rmnd5a, Eef2, Uba52, H2az2, Gm15500, Hnf4a, Slc6a6, Mrfap1, Slc34a2, Ces2a, Hsd3b3, Atp2b1,
Mep1a, Fabp6, Txnip, Ifrd1, Erbb3, Ifngr1, Tgfbi, 2010106E10Rik, Rnase4, Rps20, Sult1d1, Rps3, Serinc3, Prr15l, Ces1f, Papss1, Rhob, Prss30, Mt1, Cd164, Slc44a4, Reg3g, Tns4, Tmc5, Atf3,
Rtn4, Pglyrp1, Cldn7, Smpdl3a, Muc17, Rpl32, Net1, Prodh, Selenop, Nos2, Aldh2, Kbtbd11, Defa32, Rps18, H3f3a, Pabpc1, Chp1, Sqstm1, Oxct1, Mgst1, Btg2, Golph3l, Sis, Slc51b, Sgk1,
Arf6, Cdx2, Chd9, Mapk6, Stk17b, Lyz2, Cldn2, Fkbp5, Rpl15, Gclm, Rplp0, Scd2, Itprid2, Eef1a1, Rfk, Msmo1, Qdpr, Cldn4, Zfp36l2, Emp1, Lypd8, Miga1, Gal3st2b, Nudt4, Ubb,
Rps24, Tspan3, Btnl6, Enpep, Tmigd1, Sord, Cps1, Ehf, Rps19, Fbxo25, Fosl2, Rorc, Itm2b, Ppia, Cep85, Dmbt1, Ceacam1, Rpl17, Slc35f5, Gmds, Sdc1, S100a10, Slc30a10, Dpep1, Ctss

Set: Heterodimer Factor-19 Npc1L1 Absorption GSE126939 1
Study: GSE126939
